CPC019 MCF7 6H-BRD-A68061604-10.0
Homo sapiens, Enrichr library LINCS L1000 Chem Pert

Set type: genes differentially expressed after treatment with a drug or compound
Resource: https://clue.io/

Up-regulated or higher (81):
- ADH5 (alcohol dehydrogenase 5 (class III), chi polypeptide)
- AMOT (angiomotin)
- AMT (aminomethyltransferase)
- AMZ2 (archaelysin family metallopeptidase 2)
- APOA1 (apolipoprotein A1)
- ARHGAP28 (Rho GTPase activating protein 28)
- ARHGEF7 (Rho guanine nucleotide exchange factor 7)
- ASRGL1 (asparaginase and isoaspartyl peptidase 1)
- ATG12 (autophagy related 12)
- B4GALT7 (beta-1,4-galactosyltransferase 7)
- BATF (basic leucine zipper ATF-like transcription factor)
- BHLHE40 (basic helix-loop-helix family member e40)
- BRD3OS (BRD3 opposite strand)
- C5 (complement C5)
- CA12 (carbonic anhydrase 12)
- CA14 (carbonic anhydrase 14)
- CACYBP (calcyclin binding protein)
- CBFA2T2 (CBFA2/RUNX1 partner transcriptional co-repressor 2)
- CCL25 (C-C motif chemokine ligand 25)
- CDC20 (cell division cycle 20)
- CDC42BPA (CDC42 binding protein kinase alpha)
- CDC45 (cell division cycle 45)
- CDH3 (cadherin 3)
- CDK17 (cyclin dependent kinase 17)
- CDK2 (cyclin dependent kinase 2)
- CHRDL1 (chordin like 1)
- CIZ1 (CDKN1A interacting zinc finger protein 1)
- CLEC4A (C-type lectin domain family 4 member A)
- CLPX (caseinolytic mitochondrial matrix peptidase chaperone subunit X)
- CLTA (clathrin light chain A)
- COLGALT2 (collagen beta(1-O)galactosyltransferase 2)
- CR2 (complement C3d receptor 2)
- CYP3A43 (cytochrome P450 family 3 subfamily A member 43)
- DLGAP4 (DLG associated protein 4)
- DNAJC9 (DnaJ heat shock protein family (Hsp40) member C9)
- DNTTIP2 (deoxynucleotidyltransferase terminal interacting protein 2)
- DSG2 (desmoglein 2)
- EIF4B (eukaryotic translation initiation factor 4B)
- ENTREP3 (endosomal transmembrane epsin interactor 3)
- EP400 (E1A binding protein p400)
- GFUS (GDP-L-fucose synthase)
- GHR (growth hormone receptor)
- GMNN (geminin DNA replication inhibitor)
- GPRASP3 (G protein-coupled receptor associated sorting protein family member 3)
- GRIK1 (glutamate ionotropic receptor kainate type subunit 1)
- GTF2H3 (general transcription factor IIH subunit 3)
- GYS1 (glycogen synthase 1)
- HEBP1 (heme binding protein 1)
- HLF (HLF transcription factor, PAR bZIP family member)
- HLTF (helicase like transcription factor)
- IDH2 (isocitrate dehydrogenase (NADP(+)) 2)
- IGFBP1 (insulin like growth factor binding protein 1)
- IGFBP2 (insulin like growth factor binding protein 2)
- KCNK1 (potassium two pore domain channel subfamily K member 1)
- KIF5C (kinesin family member 5C)
- LAMB4 (laminin subunit beta 4)
- LMF2 (lipase maturation factor 2)
- LOX (lysyl oxidase)
- LSM14A (LSM14A mRNA processing body assembly factor)
- MARS1 (methionyl-tRNA synthetase 1)
- NAXD (NAD(P)HX dehydratase)
- NOTCH1 (notch receptor 1)
- NUCB2 (nucleobindin 2)
- OPRM1 (opioid receptor mu 1)
- PLCE1 (phospholipase C epsilon 1)
- PNLIPRP2 (pancreatic lipase related protein 2 (gene/pseudogene))
- PTGER4 (prostaglandin E receptor 4)
- REG1CP (regenerating family member 1 gamma, pseudogene)
- RREB1 (ras responsive element binding protein 1)
- SLC26A1 (solute carrier family 26 member 1)
- SLC27A3 (solute carrier family 27 member 3)
- SOX11 (SRY-box transcription factor 11)
- TMT1A (thiol methyltransferase 1A)
- TRIM13 (tripartite motif containing 13)
- ZNF443 (zinc finger protein 443)
- ZSCAN5A (zinc finger and SCAN domain containing 5A)
- ZSWIM1 (zinc finger SWIM-type containing 1)
- ZWILCH (zwilch kinetochore protein)
- ZWINT (ZW10 interacting kinetochore protein)
- ZXDB (zinc finger X-linked duplicated B)
- ZXDC (ZXD family zinc finger C)

Down-regulated or lower (32):
AAGAB, ACAA1, ACTL7A, AFF1, AKT3, ARHGAP33, ARHGDIA, ASIC2, ATP5F1D, CCDC25, CDC14A, DCAF7, DEPDC1, FAM149B1, FKBP4, GATA3, GUSBP11, HLA-DMA, IDH1, IL12A, IL16, INPP1, KIF18B, LINC01565, LPGAT1,
NPAS2, PDE4DIP, RAB11FIP2, SINHCAF, SLCO5A1, SPEN, WWC2
